# Cell-essential genes in MDA-MB-361

Organism: Homo sapiens
Source: BioGRID ORCS
Library: Human CRISPR Library v.1.1 (CRISPRn, knockout, Cas9)
Format: Pool, negative selection
Genes scored: 17995
Analysis: BAGEL
Hit criterion: Score.1 (Bayes Factor) > 0.0
Study: Behan FM (2019), PMID 30971826

Genes with a Scaled Bayesian Factor (BF) greater than 0 were identified as fitness genes (hits) for this cell line in this CRISPR screen. The modified BAGEL analysis computed gene-level BFs by the sgRNAs by averaging them instead of summing them. A 5% FDR threshold was used.

Hits (1493):
RPSA, RPLP1, POLD1, SRSF7, SF3B6, KNL1, ATP6V0C, SMG6, MCL1, COPB1, RPS15A, PSMB5, YRDC, YPEL5, YKT6, YARS1, XAB2, USP39, UBR4, UBL5, TSG101, TPX2, TOP2A, TOP1, TICRR,
THOC2, ELOC, SRP54, SPC25, SPC24, SNRPG, SNRPF, SNRPE, SNRPD3, SNRPD1, SNRPB2, SNRPA1, PRELID3B, SF3B5, SF3B3, SF3B1, SF3A3, SBDS, RPS7, RPS5, RPS4X, RPS3, RPS28, RPS23, RPS20,
RPS18, RPS15, RPS12, RPL5, RPL37A, RPL34, RPL31, RPL26, RPL21, RPL18A, RPL15, RPA1, RGPD6, RBMX, RBM48, RBM39, RAN, PSMD6, PSMD3, PSMD11, PSMC2, PSMC1, PSMB6, PSMB4, PSMA6,
PSMA3, PSMA1, PRPF38A, PRPF31, PRELID1, PPP2CA, PPP1R12A, PPIL2, POLR2A, PLK1, PKMYT1, PHF5A, PCNA, ORC6, OGT, SNU13, NAPA, NAA38, MFAP1, MAT2A, LCE1E, KIF11, KCMF1, IK, IGBP1,
HTATSF1, HSPE1, HSPA9, HNRNPL, HNRNPK, H2BC15, H2BC9, H2BC7, GTF2E2, GTF2B, GINS1, FOXA1, ESPL1, ERBB2, EIF4A3, EIF2B2, EIF1, DNM2, DHX9, CSE1L, CDC7, CDC6, CDC27, CDC20, CCND1,
CENATAC, BCL2L2-PABPN1, AURKB, ALYREF, SARS1, PHAX, POLR2B, MAD2L1, ERBB3, SNRNP35, NUP98, PCBP1, MCM7, CDK1, RBX1, RPL36, RPL27A, RPS11, RPL13, NARS1, ZBTB35, UBA6, SAMD4B, SRPRA, CDC45,
SPDEF, LSM7, RPL3, CASC3, CHEK1, TRA2B, NEDD8, HSPA8, CKAP5, AQR, H2AC14, RPS21, YBX1, VPS25, DONSON, UBA52, RPL8, POLR2F, UBTF, POLR2K, PSMC3, ELL, TTC1, POLR2C, PMF1-BGLAP,
FAM86B1, TBCB, PUF60, POLR1F, SF1, IARS1, SFPQ, PSMC4, ARCN1, LTO1, LUC7L3, RRM1, GRPEL1, TUBG1, NPAT, CWC22, YY1, RPA3, KIF23, POLR2E, PSMC6, WDR33, NSL1, DTL, PSMB2,
RPL11, HAUS1, RINT1, CLP1, DHDDS, UPF1, RPS19, PLK4, GINS4, BCL2L1, RPS8, POLR2H, EIF1AX, PAM16, PPP1R10, DHX8, ANAPC10, SNRPB, SRSF3, QARS1, NRDE2, ERH, SMC4, CMPK1, POLR2G,
SPDL1, TUBB, SEC61A1, DDX42, SMU1, EIF3D, EIF3B, SMG7, SRSF2, CEP192, RBM25, CDK4, CARS1, BIRC5, FAU, RPL30, TRMT112, LARS1, NUP160, GSPT1, CTDP1, NUP93, H2BC3, MCM2, PHB2,
HMGCR, UPF2, GPKOW, SUPT16H, MEPCE, ECD, MTBP, BRD4, WDR26, STX18, RNF113A, BIRC6, H2BC4, PRPF40A, POLA2, EIF2B3, WDHD1, CCT3, EFTUD2, CCT6A, SRSF11, POLR3F, CDC123, SART1, RTF2,
NMNAT1, TUBA1B, INTS6, SCFD1, WDR25, TUBGCP5, INCENP, CRNKL1, PRPF19, MCM5, RPL19, RPL17, CDT1, NPIPA5, EIF3F, CDK11A, NIFK, HAUS7, RPL7L1, DDX56, IPO11, PNN, ELOB, PLRG1, AKIRIN2,
VCP, RPAIN, DUT, CDC5L, HAUS4, WDR43, UBE2H, RRM2, RPA2, BCAS2, DARS1, PSMB1, KANSL2, CSTF3, LDB1, U2AF2, TUBGCP4, ISCU, NAPG, PSMD12, U2SURP, RPL23, CDC16, BPTF, SUPT5H,
PPP1R8, RSL24D1, SMG5, EWSR1, SMNDC1, RAD17, EIF2B4, NUP155, TUT1, TRAPPC8, HAUS3, ARMC7, CENPC, DDX18, SNRPD2, NUDT4, PSMD4, MCM3AP, SNW1, COPB2, DHX16, GABPB1, BUD13, NEDD1, CDC23,
GTPBP4, FOXK1, DDX39B, GRHL2, PSMD2, RPL12, RACK1, POLD3, NUDT21, PPP1R15B, RPAP1, NSF, RPL6, EIF3A, DMAP1, PSMB3, RPL35A, ATP6V0D1, AHCTF1, SNAPC4, KIN, PMF1, EPRS1, RBM17, TOPBP1,
SDAD1, COPA, GBF1, PDCD7, VPS28, DYNC1I2, LSM3, PIK3CA, SNRNP70, NKAP, POLR3A, PSMD1, COPZ1, CHMP2A, PSMA7, HAUS5, CCT2, TUBGCP3, SF3A2, RBBP6, SON, RBM22, SF3A1, RPS9, POLR2D,
MCM6, MCM4, KPNB1, GINS2, EIF3I, CDC73, PPP1R11, ICE1, ZNF830, SNRNP25, HUWE1, HAUS8, LSM5, CLTC, GNL3, PSMA5, NCBP1, QRICH1, RHEB, LSM4, RPS13, SGO1, TXNL4A, SRRT, COX17,
TACC3, ATP6V1A, IPO7, NCAPD2, USP37, COPG1, PRPF6, ESR1, CUL3, RPL10A, ZNF207, TPR, H2BC11, NUS1, NUMA1, MED11, BNIP1, SUPT6H, EIF5, MAK16, TBC1D3F, ATR, MED6, YJU2, BCLAF1,
CLSPN, PSMD13, SNRNP200, PSMD14, COXFA4, NUF2, PRIM1, FAM32A, YTHDC1, CPSF6, FIP1L1, RPL14, TNPO3, DNTTIP2, RRN3, SRRM1, HSF1, EIF3G, AP1S2, SRSF1, WEE1, SMARCE1, CHAF1B, ANKLE2, RPL7,
NUP133, INTS11, HARS1, HNRNPU, CHERP, COPS2, UFD1, CCNA2, INTS8, CDCA5, SMARCB1, DIMT1, TUBA1C, POLR2L, ABCE1, SLU7, RPS16, PSMA2, PPP1CB, PAFAH1B1, EIF2B5, RPL18, ZCCHC9, RAD21, CLNS1A,
PAF1, HAUS2, MED12, VCX2, LIN52, SART3, PGD, RPL27, ISCA1, H3C13, CHMP6, RPLP2, MED7, DNAJC17, UTP11, H2AC16, PGAM4, ZMAT2, BUD23, CDCA8, PNPT1, RBM14, NCAPG, THOC5, TIMM23,
HMGCS1, PRCC, TAF1, UBE2I, SF3B4, TSR2, TRIM49D1, DDX59, RPL35, SDE2, CENPK, TUBGCP6, ARGLU1, MED28, BUB1B, WSB2, MED22, FBXW7, DHX15, PCBP2, GOSR2, INO80, PFDN6, LSM2, INTS9,
CDK2, MED30, KANSL3, TUBGCP2, CDC26, SEM1, DDX24, BTAF1, KARS1, NUP58, ACTL6A, POLD2, COPE, AKT1, UBE2C, USP7, H2AC15, BUD31, GAK, ZNF335, KMT2D, EIF2B1, SF3B2, CTCF, TFRC,
PRPF8, CCT8, NOP58, INTS1, RPLP0, MIS12, HCFC1, RPL32, PPIA, POLRMT, USPL1, PRMT1, WDR70, MED20, HEATR1, GMPS, RBMX2, ARIH1, CENPM, CFAP298, METTL16, RBM42, DYNC1H1, NSA2, CHD4,
RPS6, ATP6V1D, H2BC13, SNAPC1, NDC80, SSU72, SPOUT1, CEP350, HDAC3, RPL4, PPAN-P2RY11, CDC42, DDX21, YWHAZ, PABPC1, SRSF10, THOC3, TIMM13, EIF2S2, BRIX1, MMS22L, PSMC5, RIOK2, SYF2, UTP20,
PRPF18, U2AF1, SMG1, PSMB7, SPIN2A, LRRC37A3, ORC1, PSMD7, ISY1, GARS1, WAPL, CCT7, RPS24, BUB3, UTP15, SAE1, TONSL, ATRIP, MED9, CTR9, KRTAP9-4, AFG3L2, PRPF4, NCAPH, COPS6,
RPTOR, DDX41, GABPA, DNAJC19, RNPC3, CPSF3, BUB1, KIF18A, SUGP1, DHX37, RPL24, H2BC8, NDUFA11, NOP56, GINS3, EIF3C, TCERG1, SCAP, RNF20, DDX5, LTV1, VIRMA, PSMA4, ESS2, PRPF3,
ANAPC2, CDC40, IPO13, SCNM1, CCDC174, EIF3M, LRPPRC, ITGB5, JMJD6, DHFR2, ACIN1, CCT4, CCT5, KDM2A, TOP3A, GTF2A2, NOL12, EEF2, SAP30BP, MTOR, NCBP2, RACGAP1, POLR2I, NUP205, RNGTT,
DHX36, MFN2, MRPS21, TTF1, PDPK1, RTF1, CACTIN, PCF11, FSAF1, RPL13A, HNRNPC, UBA2, GPX4, ZNF407, ATP1A1, SNRNP27, MASTL, H2AC17, ZBTB17, HSPE1-MOB4, EIF2S1, STX4, BANF1, CCNK, EP400,
TMEM183A, RAE1, HINFP, KDM5C, COPS5, USE1, USP8, KRTAP5-6, MED27, RPS2, PPP2R1A, BRD8, MZT1, POMP, BANP, USP10, GTF2E1, ANAPC5, BYSL, OGDH, UBB, ZBTB11, NAT10, TBX3, PRP4K,
EBNA1BP2, MT1E, ARID4B, DDB1, KAT8, TMA7, TTC27, CIAPIN1, NDUFB9, GTF2A1, MCRS1, EIF5B, SBNO1, PTPN23, POLE, MAGED4B, TFAP2B, H2AC6, WBP11, ANAPC4, TRAPPC3, WAC, SNAPC2, CSK, SEC16A,
PWP2, DDX47, AATF, ANAPC1, NDUFB3, RPF1, NAA50, NBAS, DNMT1, RPS27A, RPS14, COPS8, NOL10, TRRAP, FTSJ3, ANLN, TAF1A, RPL23A, LCE3D, UBAP1, PLA2G10, MAGOHB, KANSL1, EIF4E, BRF1,
PPIL4, BDP1, EIF4G2, NDUFB7, GEMIN5, MED17, TINF2, TIPIN, GNL2, CHMP7, MRPS14, NUDC, SAP18, NFYA, IDI1, KRAS, RRS1, SNUPN, DTYMK, PLEKHM1, KRTAP5-10, INTS12, USP17L5, FRG2B, CNOT7,
THOC7, DDX49, BRF2, RBBP4, NDUFA6, NUP54, SNAPC3, SUZ12, RPL7A, SKIC8, URI1, ATP5F1B, RAB1B, SS18L2, HBS1L, DDX10, ATP6V1E1, LMX1B, TLK2, SEC61G, ALG11, CCNE2, LSM6, PNISR, ANAPC11,
PRPF38B, NRBP1, ZNG1A, MAEA, ABT1, COX7C, FERMT2, MED19, SUMO2, MED26, UQCRFS1, TXNL4B, DDX6, DBF4, ZC3H8, NUP85, HSPA5, ETF1, PHB1, TARS1, LIN54, SMC2, DDX11, PMPCA, TFIP11,
RPS10, LCE2D, ROMO1, WDR36, MCM3, TCEAL7, RPL38, RBM8A, RFC1, VCY, NUP62, NDUFB4, TADA3, DENR, TGS1, DHFR, SLC9B1, RRP15, ZRANB1, RAD51, LIAS, SMC6, LCE1F, TCOF1, FAM204A,
SEH1L, ACTR10, MPHOSPH10, FBXO5, LCE2C, GPS1, CRKL, TOMM22, RRP7A, NOM1, DEFB125, WFDC9, PLGLB2, KRTAP9-2, SRBD1, WDR5, ACTB, HMGA1, AK6, ZMAT5, CETN3, NDC1, SETD1A, TFAM, CIAO3,
TARS2, NUP214, SASS6, DSN1, MCM10, PTPN11, TBC1D7, RPL37, SUPV3L1, MED31, NDUFC2, MAD2L1BP, TAF13, ISY1-RAB43, MEAF6, SPRTN, EGR2, MLST8, H2BC5, TAF10, PNO1, AKR1B15, PPAN, PTMA, POLR1B,
CPSF2, BRAT1, NME2, BACC1, YAE1, UBA1, C1QBP, UVRAG, SNAPIN, NFYC, NVL, YME1L1, AARS1, LY75-CD302, CDK7, SCAF1, DDX46, POLR1H, SAP130, ATP5MG, RBBP8, SYVN1, GTF2F2, MICOS10, PSMD8,
NFRKB, GTF2IRD2, MRPL4, EFL1, GPN1, XRCC6, CRCT1, NUP107, CELSR2, CD300C, MRTO4, MTRF1, NDUFS7, GSTA5, TIMELESS, SYMPK, GYPE, TAF1D, MAGED4, NOP14, CKS2, PDCD11, SPDYE1, POM121C, CYCS,
TOR1AIP2, CAPZA2, PPP3R1, GOLGA6A, XPO1, ELAC2, DNAJC9, STXBP3, DNAJC8, SENP6, SEC13, PALS2, WTAP, FNBP4, GATA3, TAF12, PRAMEF6, ATP5PF, CYFIP1, RUVBL2, NOL7, DYNLRB1, AAMP, UBE2L3, RAD1,
BCCIP, TTK, SCARF1, NFE2L1, SCD, CDK9, LIN9, USF2, POLA1, SMC5, PMPCB, ZNF83, VARS1, LAMTOR2, SSRP1, RHOQ, BIRC2, POLR3E, POLR1A, NEFM, POLR3D, RNF8, NFS1, INTS2, HAUS6,
SLC39A10, RAC1, SLC38A2, ZNG1C, AURKA, RUMY4, INTS7, SRCAP, NMD3, SMG8, CDCA3, PIGY, MRPL32, ARPC3, CENPW, ZMYND8, DEXI, EIF5A, LGI1, TBCC, BMS1, ESF1, ALG1L1P, ZRANB2, EIF6,
ATP5F1A, WDR46, CEP55, H2AX, SSB, UQCRQ, H2AJ, SKA2, H2AC19, TADA2A, ZBTB2, NXF1, SEL1L, FAR2, RANBP2, CSNK2B, MED4, NOP16, TAF7, TOMM40, ZC3H18, FOXM1, RBMXL1, NDUFS1, CBLL1,
SRP9, PPA2, PELO, CSNK1A1, BAMBI, DNAJA1, LAMTOR3, OXA1L, FKBP1A, ECT2, TCP1, DGCR8, STIL, RNF4, DRD5, MCPH1, DDX3X, NPLOC4, MARS1, RPAP2, MRPS18A, SGF29, AK4, RUVBL1, MAX,
H3C14, POTEI, ACTR2, H3-3B, CHORDC1, SLC25A31, GGTLC1, VPS13D, RNF24, RGS13, RIOK1, EIF4H, ATP6V1G1, H4C11, ZNF98, TTC9C, MOB4, CAPZB, RBM33, CNOT9, UQCRH, WNK1, LENG1, RANBP9, COX6B1,
MIB1, YIPF3, CCDC107, DDX54, ARHGAP11B, CNOT6L, CHCHD4, ZC3H13, HUS1, NOTCH2NLA, PFDN2, NRAS, PPP4R3A, NOP9, STAM, KDM5B, WDR75, HSP90B1, H2AC7, VCPIP1, PAK1IP1, DROSHA, SMARCA5, MDN1, TRNT1,
GTF2IRD2B, TRIM37, SSBP1, TRAPPC2, SLC25A3, ATF2, ERN1, CREBZF, COX8A, CENPE, PRR12, BRAP, INTS4, SRP72, LMO4, NCKAP1, ADGRG4, LCE2A, TIMCC, UTP25, RICTOR, FCF1, CWC25, KRTAP21-1, LGALS9,
PTTG1, AKTIP, KAT7, ZNF771, RAMAC, SRSF6, LSM11, SUPT4H1, GLE1, NASP, ZNHIT2, KAT5, KIFBP, NDUFA5, INTS5, EPC1, CEBPZ, KIF4A, NRF1, SEC62, UTP4, COP1, CENPN, CEP104, KRT8,
MRGBP, XAGE3, NPHP3, CENPT, RDM1, TIMM44, TAF6, VPS53, MRPL45, RPL28, MED29, ADSS2, GIGYF2, RBBP5, ELOF1, RAB10, YJU2B, NDUFA8, LCE5A, SRP14, NELFA, GAREM1, AFG2B, CEP85, DPH3,
SERBP1, RPF2, TYMS, RBM10, PDE1A, PES1, GTF2F1, COX5B, TACC1, DDX23, ATG3, ANGPTL3, VTN, KCNJ9, TAF1C, MED21, CADM4, BAP1, ZNF510, IER5, VTI1B, USP36, SCAND1, KEAP1, FLCN,
HMGB3, RILPL1, FAM91A1, CEP295, IMP4, MRPL17, TBL3, EIF3E, NIP7, 729574, AZIN1, TCEAL3, NUTF2, HNRNPA1, RABL3, OTUD4, ISG20L2, COX7B, RCHY1, MED14, ACACA, SRP19, VHL, TGIF1, RRAGA,
IQCB1, NDUFB10, BCAP29, ZFAT, VPS37A, TUBB8, RGPD2, POLE2, RPS25, ZNF471, PPP4C, TALDO1, SIGMAR1, HAPSTR1, SETD2, TIMMDC1, RRP12, MTPAP, USP32, MRPL35, LENG8, ING3, UGT1A9, MSTO1, RPS29,
FCER1A, PDCL2, EIF3J, CERT1, LCE1A, GABARAP, SIX1, NT5C3A, ABHD15, SLC6A8, JADE3, H2BC6, SPMIP10, MRPL34, MBTPS2, FLII, VMP1, TRIM48, MYC, FBL, WDR12, ATP2A2, CHD8, KCTD10, HGS,
RSPH9, ATP5MGL, TRIAP1, XRN1, DBNDD1, GNL3L, DUXA, H2AC12, LAMTOR5, GTF3C4, KRTAP4-11, OTOP1, MRPS10, GTF2H5, MRPL55, MAU2, KRT86, RGL4, PPP2R3C, ERGIC2, C19orf48P, KTI12, TMED10, ATP6V0B, CHTOP,
NMS, OTUB1, SFSWAP, TIPARP, GIN1, CHD1, NIPBL, CNOT3, PGAM1, H2BC14, QSOX1, METTL23, FDX2, LGALS9C, UBE2Z, FCGR1BP, NCAPH2, CIMIP1, DNAJB4, HEATR3, WDR83, GEMIN7, WDR3, USP12, TPT1,
MIEN1, PRR13, PHF20, TBC1D22B, GLUL, LSG1, NGRN, INTS3, TRIM14, LILRA4, E4F1, NPL, RPL36A, YEATS4, BMF, ZWINT, TRIM6, ARHGEF5, CRLS1, PRDX4, PCDHA3, MIXL1, UXT, ISYNA1, TUBB4B,
EXOSC3, CCDC38, RRP9, RAD23B, SLC25A5, NDUFA1, CCDC86, CHCHD1, SEPHS1, PPP1CA, POLR3G, RPGRIP1L, RRH, SNRPA, EXOSC6, SPATA4, BRPF1, ZNF57, SUDS3, ELP4, AKAP3, INTS10, GSE1, TRIM28, PNMT,
CBX3, NFE2L3, C2orf76, PRMT5, EXTL2, PIM1, NDUFS5, TMEM167A, XRN2, FBXL6, ENTPD7, RBM12, ZNF217, COA5, MAD2L2, CDC25A, COX16, CHIC2, NCK1, ZNF593, MRPL57, UBE2NL, TIAM1, DNTTIP1, GADD45GIP1,
BTBD6, RER1, ACTR6, WASL, INTS15, ADSL, PPIL1, AVPR1A, KRT31, DCTN4, CITED2, ATP6V1H, VPS16, E2F6, LHFPL4, MAFG, SPECC1L, BORCS5

Cells: MDA-MB-361 (Mammary Gland Tumor Cell Line)
Setup: Timecourse, 14 Days
Phenotype: cell proliferation
